Gene list: BRD-K29395450_PIK-93_A375_24_h_10_um
Species: Homo sapiens
Database: Harmonizome dataset LINCS L1000 CMAP Signatures of Differentially Expressed Genes for Small Molecules
Set type: small molecule perturbation
Association: gene-small molecule associations by differential expression of gene following small molecule perturbation
Measurement: gene expression by L1000 assay

Increased expression (101):
- 1060P11.3
- AHNAK2 (AHNAK nucleoprotein 2)
- AKAP8 (A-kinase anchoring protein 8)
- ALDH2 (aldehyde dehydrogenase 2 family member)
- ANXA4 (annexin A4)
- ATF4 (activating transcription factor 4)
- CADM1 (cell adhesion molecule 1)
- CARS1 (cysteinyl-tRNA synthetase 1)
- CCNB1IP1 (cyclin B1 interacting protein 1)
- CD200 (CD200 molecule)
- CD55 (CD55 molecule (Cromer blood group))
- CDIPT (CDP-diacylglycerol--inositol 3-phosphatidyltransferase)
- CDK5RAP3 (CDK5 regulatory subunit associated protein 3)
- CHRDL1 (chordin like 1)
- CIAO3 (cytosolic iron-sulfur assembly component 3)
- COL11A1 (collagen type XI alpha 1 chain)
- CPQ (carboxypeptidase Q)
- CROCCP2 (CROCC pseudogene 2)
- CSNK1A1 (casein kinase 1 alpha 1)
- DDIT3 (DNA damage inducible transcript 3)
- DEPTOR (DEP domain containing MTOR interacting protein)
- DNAJB2 (DnaJ heat shock protein family (Hsp40) member B2)
- EIF5 (eukaryotic translation initiation factor 5)
- ERP29 (endoplasmic reticulum protein 29)
- FAXDC2 (fatty acid hydroxylase domain containing 2)
- GBP2 (guanylate binding protein 2)
- GLS (glutaminase)
- GREM1 (gremlin 1, DAN family BMP antagonist)
- GSAP (gamma-secretase activating protein)
- GSDMB (gasdermin B)
- H2AC6 (H2A clustered histone 6)
- HNRNPD (heterogeneous nuclear ribonucleoprotein D)
- HOOK2 (hook microtubule tethering protein 2)
- IFI6 (interferon alpha inducible protein 6)
- IFRD1 (interferon related developmental regulator 1)
- IGHMBP2 (immunoglobulin mu DNA binding protein 2)
- ISG20 (interferon stimulated exonuclease gene 20)
- ITGA3 (integrin subunit alpha 3)
- ITPR3 (inositol 1,4,5-trisphosphate receptor type 3)
- KHDC4 (KH domain containing 4, pre-mRNA splicing factor)
- KYNU (kynureninase)
- LDLR (low density lipoprotein receptor)
- LETMD1 (LETM1 domain containing 1)
- LGR5 (leucine rich repeat containing G protein-coupled receptor 5)
- LMO3 (LIM domain only 3)
- LOC100272216
- LOC399491
- LUM (lumican)
- MAFF (MAF bZIP transcription factor F)
- MAGEA3 (MAGE family member A3)
- MAGED2 (MAGE family member D2)
- MAPK13 (mitogen-activated protein kinase 13)
- MFAP5 (microfibril associated protein 5)
- MLPH (melanophilin)
- MSLN (mesothelin)
- MTMR11 (myotubularin related protein 11)
- MVP (major vault protein)
- MZF1 (myeloid zinc finger 1)
- N4BP2L1 (NEDD4 binding protein 2 like 1)
- N4BP2L2 (NEDD4 binding protein 2 like 2)
- NDFIP1 (Nedd4 family interacting protein 1)
- NEAT1 (nuclear paraspeckle assembly transcript 1)
- NOP53 (NOP53 ribosome biogenesis factor)
- NRN1 (neuritin 1)
- NT5E (5'-nucleotidase ecto)
- NUPR1 (nuclear protein 1, transcriptional regulator)
- OAS1 (2'-5'-oligoadenylate synthetase 1)
- OFD1 (OFD1 centriole and centriolar satellite protein)
- OGT (O-linked N-acetylglucosamine (GlcNAc) transferase)
- PARP6 (poly(ADP-ribose) polymerase family member 6)
- PCDH9 (protocadherin 9)
- PCMTD2 (protein-L-isoaspartate (D-aspartate) O-methyltransferase domain containing 2)
- PIGB (phosphatidylinositol glycan anchor biosynthesis class B)
- PKD1P1 (polycystin 1, transient receptor potential channel interacting pseudogene 1)
- PRUNE2 (prune homolog 2 with BCH domain)
- PSPC1 (paraspeckle component 1)
- SAT1 (spermidine/spermine N1-acetyltransferase 1)
- SCYL3 (SCY1 like pseudokinase 3)
- SEMA3C (semaphorin 3C)
- SERPINB1 (serpin family B member 1)
- SERPINF1 (serpin family F member 1)
- SLC1A4 (solute carrier family 1 member 4)
- SNHG32 (small nucleolar RNA host gene 32)
- SPATA20 (spermatogenesis associated 20)
- ST6GALNAC2 (ST6 N-acetylgalactosaminide alpha-2,6-sialyltransferase 2)
- STX1A (syntaxin 1A)
- SULT1A1 (sulfotransferase family 1A member 1)
- SULT1A2 (sulfotransferase family 1A member 2)
- TAF1D (TATA-box binding protein associated factor, RNA polymerase I subunit D)
- TFPI (tissue factor pathway inhibitor)
- THBS3 (thrombospondin 3)
- TIMP3 (TIMP metallopeptidase inhibitor 3)
- TMED3 (transmembrane p24 trafficking protein 3)
- TOX3 (TOX high mobility group box family member 3)
- TPP1 (tripeptidyl peptidase 1)
- TRIM2 (tripartite motif containing 2)
- TSPAN4 (tetraspanin 4)
- TXNIP (thioredoxin interacting protein)
- VAT1 (vesicle amine transport 1)
- VPS13C (vacuolar protein sorting 13 homolog C)
- VWA8 (von Willebrand factor A domain containing 8)

Decreased expression (120):
HPRT1 NNMT SRGN H2AX NUSAP1 TACC1 MYBL2 CCNE2 SKP2 GSTA1 MT1E RBP1 PFKFB3 SPC25 LCP1 RGS2 NT5DC2 NCAPD2 SPRR1A HIGD1A ARHGDIB FEN1 CDK1 TYMS FSTL1
CTSG CCNF SACS KRT17 RAD51C ANP32E S100A2 TIGAR TIMM8B NFATC3 ID3 SMC4 GRIA2 COL4A2 HBB KRT6B ACAT2 MT1X HMGB2 GJA1 FAM162A HCLS1 IGL MAD2L1 DBF4
SGK1 NETO2 GCLM ASF1A MCM10 RRM2 FERMT2 ALOX5AP CSTA LTF KRT5 NEIL3 SPARCL1 SFN SHCBP1 DTL AURKA SPARC BASP1 PBK MKI67 F3 KRT6A TACSTD2 PODXL
WT1 MMP9 NFIB CLU PRDX2 TJP2 MLLT11 IGFBP2 FABP5 CDC6 ATAD2 IGLV2-23 PTGDS LAPTM5 CDCA3 MT1H CCNA2 VRK1 EIF4E MCM2 PCNA MCM4 GINS2 SMC2 ANPEP
LMNB2 ZWINT PFN2 NCAPH PLK4 FGFR3 GINS1 COL4A1 PCLAF CDC42 PSIP1 LMNB1 TUBB4B CDC25A ABAT ALDOC STMN1 MCAM NXT1 DLGAP5
